Set: chlorpromazine-4441
Species: Homo sapiens
Database: Enrichr library Old CMAP
Set type: genes differentially expressed after treatment with a drug or compound
Resource: http://www.broadinstitute.org/cmap/

Up-regulated or higher (100):
- YBX3 (Y-box binding protein 3)
- TLN2 (talin 2)
- CCDC28B (coiled-coil domain containing 28B)
- AQP7 (aquaporin 7)
- LOC100289563
- EYA4 (EYA transcriptional coactivator and phosphatase 4)
- CXCR4 (C-X-C motif chemokine receptor 4)
- SMG7 (SMG7 nonsense mediated mRNA decay factor)
- RIMS1 (regulating synaptic membrane exocytosis 1)
- SLC39A9 (solute carrier family 39 member 9)
- CYP17A1 (cytochrome P450 family 17 subfamily A member 1)
- H2BC3 (H2B clustered histone 3)
- C22orf46P (chromosome 22 open reading frame 46, pseudogene)
- PCK1 (phosphoenolpyruvate carboxykinase 1)
- CAMK4 (calcium/calmodulin dependent protein kinase IV)
- ZNF423 (zinc finger protein 423)
- CLCN7 (Cl-/H+ antiporter 7)
- CAMSAP1 (calmodulin regulated spectrin associated protein 1)
- NEAT1 (nuclear paraspeckle assembly transcript 1)
- HLA-DOA (major histocompatibility complex, class II, DO alpha)
- MYBPC3 (myosin binding protein C3)
- NRXN3 (neurexin 3)
- GAP43 (growth associated protein 43)
- N4BP2L1 (NEDD4 binding protein 2 like 1)
- KIAA1659
- FBXW10B (F-box and WD repeat domain containing 10B)
- MAPK11 (mitogen-activated protein kinase 11)
- HMG20B (high mobility group 20B)
- PDLIM5 (PDZ and LIM domain 5)
- ZKSCAN8 (zinc finger with KRAB and SCAN domains 8)
- MX2 (MX dynamin like GTPase 2)
- LOC282997
- PPP3R1 (protein phosphatase 3 regulatory subunit B, alpha)
- MCF2L2 (MCF.2 cell line derived transforming sequence-like 2)
- CFAP70 (cilia and flagella associated protein 70)
- AR (androgen receptor)
- CLCA2 (chloride channel accessory 2)
- KMT2A (lysine methyltransferase 2A)
- MMP14 (matrix metallopeptidase 14)
- LILRB3 (leukocyte immunoglobulin like receptor B3)
- ZMIZ2 (zinc finger MIZ-type containing 2)
- UCN (urocortin)
- FOXO4 (forkhead box O4)
- PTCRA (pre T cell antigen receptor alpha)
- SOX10 (SRY-box transcription factor 10)
- ACAN (aggrecan)
- ZFP64 (ZFP64 zinc finger protein)
- CACNG4 (calcium voltage-gated channel auxiliary subunit gamma 4)
- PIP5K1A (phosphatidylinositol-4-phosphate 5-kinase type 1 alpha)
- FUT7 (fucosyltransferase 7)
- POU5F1B (POU class 5 homeobox 1B)
- KCNJ5 (potassium inwardly rectifying channel subfamily J member 5)
- GLI2 (GLI family zinc finger 2)
- RFXAP (regulatory factor X associated protein)
- KMO (kynurenine 3-monooxygenase)
- SPOCK3 (SPARC (osteonectin), cwcv and kazal like domains proteoglycan 3)
- ATN1 (atrophin 1)
- FSCN3 (fascin actin-bundling protein 3)
- BET1L (Bet1 golgi vesicular membrane trafficking protein like)
- BAX (BCL2 associated X, apoptosis regulator)
- SNED1 (sushi, nidogen and EGF like domains 1)
- MED12 (mediator complex subunit 12)
- MPZ (myelin protein zero)
- LIME1 (Lck interacting transmembrane adaptor 1)
- OSGIN2 (oxidative stress induced growth inhibitor family member 2)
- KLHL18 (kelch like family member 18)
- PTGER3 (prostaglandin E receptor 3)
- HGF (hepatocyte growth factor)
- OGT (O-linked N-acetylglucosamine (GlcNAc) transferase)
- LOC399904
- OXT (oxytocin/neurophysin I prepropeptide)
- CD209 (CD209 molecule)
- ETV1 (ETS variant transcription factor 1)
- HS3ST2 (heparan sulfate-glucosamine 3-sulfotransferase 2)
- ABCB9 (ATP binding cassette subfamily B member 9)
- CCR10 (C-C motif chemokine receptor 10)
- RAB3GAP2 (RAB3 GTPase activating non-catalytic protein subunit 2)
- MECOM (MDS1 and EVI1 complex locus)
- RELB (RELB proto-oncogene, NF-kB subunit)
- HIRA (histone cell cycle regulator)
- SCUBE3 (signal peptide, CUB domain and EGF like domain containing 3)
- RIMS3 (regulating synaptic membrane exocytosis 3)
- PPIL2 (peptidylprolyl isomerase like 2)
- TPMT (thiopurine S-methyltransferase)
- AHSP (alpha hemoglobin stabilizing protein)
- HR (HR lysine demethylase and nuclear receptor corepressor)
- FCGR2C (Fc gamma receptor IIc (gene/pseudogene))
- GP5 (glycoprotein V platelet)
- TNKS2 (tankyrase 2)
- RUNX1 (RUNX family transcription factor 1)
- TCF3 (transcription factor 3)
- LOC57399
- FOXG1 (forkhead box G1)
- DOCK6 (dedicator of cytokinesis 6)
- KEL (Kell metallo-endopeptidase (Kell blood group))
- WDR1 (WD repeat domain 1)
- CDC14B (cell division cycle 14B)
- MRTFA (myocardin related transcription factor A)
- CAMK2B (calcium/calmodulin dependent protein kinase II beta)
- TNFAIP2 (TNF alpha induced protein 2)

Down-regulated or lower (100):
- ACTG2 (actin gamma 2, smooth muscle)
- ADAM23 (ADAM metallopeptidase domain 23)
- ADGRB2 (adhesion G protein-coupled receptor B2)
- AFF4 (ALF transcription elongation factor 4)
- AMDHD2 (amidohydrolase domain containing 2)
- AMT (aminomethyltransferase)
- ANKH (ANKH inorganic pyrophosphate transport regulator)
- BNC1 (basonuclin zinc finger protein 1)
- C1QTNF1 (C1q and TNF related 1)
- C1QTNF3 (C1q and TNF related 3)
- C1R (complement C1r)
- CD82 (CD82 molecule)
- CES3 (carboxylesterase 3)
- CISH (cytokine inducible SH2 containing protein)
- CLEC2B (C-type lectin domain family 2 member B)
- CLIC3 (CLIC family member 3)
- COL9A3 (collagen type IX alpha 3 chain)
- CPA4 (carboxypeptidase A4)
- CSF1R (colony stimulating factor 1 receptor)
- DHRS9 (dehydrogenase/reductase 9)
- DNAJA4 (DnaJ heat shock protein family (Hsp40) member A4)
- DNAJC28 (DnaJ heat shock protein family (Hsp40) member C28)
- DPF3 (double PHD fingers 3)
- EHD3 (EH domain containing 3)
- FANCC (FA complementation group C)
- FBXL7 (F-box and leucine rich repeat protein 7)
- FRK (fyn related Src family tyrosine kinase)
- FUZ (fuzzy planar cell polarity protein)
- GALE (UDP-galactose-4-epimerase)
- GDPD3 (glycerophosphodiester phosphodiesterase domain containing 3)
- GLB1L2 (galactosidase beta 1 like 2)
- GMIP (GEM interacting protein)
- GNA14 (G protein subunit alpha 14)
- GSDMD (gasdermin D)
- H2AC13 (H2A clustered histone 13)
- H2AC14 (H2A clustered histone 14)
- H4C3 (H4 clustered histone 3)
- HERC3 (HECT and RLD domain containing E3 ubiquitin protein ligase 3)
- HOXA6 (homeobox A6)
- HSPA1L (heat shock protein family A (Hsp70) member 1 like)
- IFNA14 (interferon alpha 14)
- INCENP (inner centromere protein)
- KCNS1 (potassium voltage-gated channel modifier subfamily S member 1)
- KLF3 (KLF transcription factor 3)
- KLK7 (kallikrein related peptidase 7)
- KMT5A (lysine methyltransferase 5A)
- LHPP (phospholysine phosphohistidine inorganic pyrophosphate phosphatase)
- LOC729991
- LYL1 (LYL1 basic helix-loop-helix family member)
- MON1B (MON1 vesicular trafficking associated B)
- MTA2 (metastasis associated 1 family member 2)
- MTG1 (mitochondrial ribosome associated GTPase 1)
- MVP (major vault protein)
- NOCT (nocturnin)
- NOL12 (nucleolar protein 12)
- NPFFR1 (neuropeptide FF receptor 1)
- NUBP2 (NUBP iron-sulfur cluster assembly factor 2, cytosolic)
- NXPH4 (neurexophilin 4)
- PACC1 (proton activated chloride channel 1)
- PAQR5 (progestin and adipoQ receptor family member 5)
- PCDHGB5 (protocadherin gamma subfamily B, 5)
- PDGFRL (platelet derived growth factor receptor like)
- PFKFB4 (6-phosphofructo-2-kinase/fructose-2,6-biphosphatase 4)
- PHC1 (polyhomeotic homolog 1)
- PLEKHM2 (pleckstrin homology and RUN domain containing M2)
- POMT1 (protein O-mannosyltransferase 1)
- PRELID3A (PRELI domain containing 3A)
- PRKG2 (protein kinase cGMP-dependent 2)
- PRSS22 (serine protease 22)
- PSMB9 (proteasome 20S subunit beta 9)
- RNF126P1 (ring finger protein 126 pseudogene 1)
- RNPEPL1 (arginyl aminopeptidase like 1)
- RPA4 (replication protein A4)
- RUSC2 (RUN and SH3 domain containing 2)
- SAMSN1 (SAM domain, SH3 domain and nuclear localization signals 1)
- SCGB2A2 (secretoglobin family 2A member 2)
- SGK2 (serum/glucocorticoid regulated kinase 2)
- SH2D2A (SH2 domain containing 2A)
- SLC22A14 (solute carrier family 22 member 14)
- SLC25A23 (solute carrier family 25 member 23)
- SLC35C1 (solute carrier family 35 member C1)
- SLC66A1 (solute carrier family 66 member 1)
- SMO (smoothened, frizzled class receptor)
- SMR3A (submaxillary gland androgen regulated protein 3A)
- SPATA2L (spermatogenesis associated 2 like)
- STARD5 (StAR related lipid transfer domain containing 5)
- TAB1 (TGF-beta activated kinase 1 (MAP3K7) binding protein 1)
- TAF15 (TATA-box binding protein associated factor 15)
- TH (tyrosine hydroxylase)
- THRAP3 (thyroid hormone receptor associated protein 3)
- TMEM53 (transmembrane protein 53)
- TSKU (tsukushi, small leucine rich proteoglycan)
- TUBA3C (tubulin alpha 3c)
- TUBB2B (tubulin beta 2B class IIb)
- WDR62 (WD repeat domain 62)
- WNT16 (Wnt family member 16)
- ZC2HC1C (zinc finger C2HC-type containing 1C)
- ZFHX3 (zinc finger homeobox 3)
- ZMAT5 (zinc finger matrin-type 5)
- ZW10 (zw10 kinetochore protein)
